# LJP006 MDAMB231 24H-BMS-387032-0.12

Organism: Homo sapiens
Source: Enrichr library LINCS L1000 Chem Pert
Set type: genes differentially expressed after treatment with a drug or compound
Resource: https://clue.io/

Up-regulated or higher (72):
PELI2, SERPINF1, PTHLH, TERF1, GPM6B, C1S, TFPI2, GCLM, ACKR3, A2M, AKAP8, SPARCL1, ELOC, SLC7A11, MAFB, HSPA6, MYC, RNMT, VWF, ADGRG2, CRABP1, MCTP1, GSTT1, C1R, MSX1,
HMOX1, CHAC1, MXRA7, ANKRD11, GABARAPL1, MT1F, PER2, CHERP, RAE1, SFN, CSTA, ATF3, FASTKD5, MT1X, CD52, PPP1R16B, KDM5A, CCL20, PIK3R1, AGT, TSPAN7, OLFM1, COL6A1, PRKCB, CLU,
NOTCH3, CPE, CDH1, SLC6A8, LAGE3, CGA, MAP1LC3B, DEFB1, DPT, CXCL14, STK26, IFITM1, SERPINB2, CCND2, IL1R2, FRZB, SF1, PTN, MME, DNTTIP2, GLIPR1, REG1A

Down-regulated or lower (63):
MRPS16 BRCA1 TOX3 TOP2A FZD7 KIF20A ISG15 SLC25A46 ZNF638 ADAM10 BNIP3 JCHAIN ETV1 BEX3 AMIGO2 PRR16 MX1 SFRP1 ZDHHC6 HPGD PDLIM4 SLC20A1 PKM TUBB6 RHOBTB3
CEP55 MRPL12 CDC42EP3 CCNA2 PDLIM5 SRSF7 SMC4 POLE2 SLC16A3 MCM3 CBR3 MAB21L2 PLAT TNFSF10 AGTR1 PCNA ARFIP2 IGFBP4 VCAN DKK1 PSMG1 CD58 XPO1 ALCAM GRAMD2B
OXA1L GALNT7 GALE KCNN4 MYBPC1 ELF5 COMMD3 BASP1 CDC25B ADRB2 ZEB1 USP7 KRT7
